CPC006 HCC515 6H-pp-30-11.1
Homo sapiens, Enrichr library LINCS L1000 Chem Pert

Set type: genes differentially expressed after treatment with a drug or compound
Resource: https://clue.io/

Up-regulated or higher (37):
- ABCC3 (ATP binding cassette subfamily C member 3)
- ABCC6 (ATP binding cassette subfamily C member 6)
- ADM (adrenomedullin)
- ALG8 (ALG8 alpha-1,3-glucosyltransferase)
- ANK2 (ankyrin 2)
- APAF1 (apoptotic peptidase activating factor 1)
- C2orf68 (chromosome 2 open reading frame 68)
- C2orf72 (chromosome 2 open reading frame 72)
- CA4 (carbonic anhydrase 4)
- CACTIN (cactin, spliceosome C complex subunit)
- CARD10 (caspase recruitment domain family member 10)
- CCDC144A (coiled-coil domain containing 144A)
- CCNA2 (cyclin A2)
- CD320 (CD320 molecule)
- CEBPB (CCAAT enhancer binding protein beta)
- CEP97 (centrosomal protein 97)
- CHN2 (chimerin 2)
- CHRNA2 (cholinergic receptor nicotinic alpha 2 subunit)
- CLEC4A (C-type lectin domain family 4 member A)
- DEFB1 (defensin beta 1)
- DNAH3 (dynein axonemal heavy chain 3)
- DNTTIP2 (deoxynucleotidyltransferase terminal interacting protein 2)
- EFR3B (EFR3 homolog B)
- EIF4B (eukaryotic translation initiation factor 4B)
- EPM2A (EPM2A glucan phosphatase, laforin)
- FBXO24 (F-box protein 24)
- FDFT1 (farnesyl-diphosphate farnesyltransferase 1)
- FUBP1 (far upstream element binding protein 1)
- FUS (FUS DNA/RNA binding protein)
- GPER1 (G protein-coupled estrogen receptor 1)
- HDAC6 (histone deacetylase 6)
- HFE (homeostatic iron regulator)
- IGHM (immunoglobulin heavy constant mu)
- OXSM (3-oxoacyl-ACP synthase, mitochondrial)
- PPP2R5B (protein phosphatase 2 regulatory subunit B'beta)
- PPP2R5C (protein phosphatase 2 regulatory subunit B'gamma)
- RNPS1 (RNA binding protein with serine rich domain 1)

Down-regulated or lower (38):
EED, FUCA1, RFC2, IL16, ADCK2, URI1, NRG1, CACNA1I, DNAJC24, PSMD2, CDK13, RAI14, APOA1, WASHC3, CNOT8, INPP1, CNOT3, LMX1B, DYNC1I1, HTR3A, ABHD2, HLTF, CHI3L1, AGFG2, CFLAR,
CPNE3, DPP6, CROCC, AOX1, LPGAT1, ASGR1, CPPED1, NALF2, H2AC4, IFI44L, DDX19A, C3, MELK
